Organism: Homo sapiens
Source: Harmonizome dataset LINCS L1000 CMAP CRISPR Knockout Consensus Signatures
Set type: gene perturbation
Association: gene-gene associations by differential expression of gene A following perturbation of gene B
Measurement: gene expression by L1000 assay

Increased expression (250):
CHI3L1, CEBPA, AKR1C3, APOD, NIBAN1, CNPY3, GSTA4, HNMT, SLC37A4, HOPX, ITM2A, ECI2, NFATC3, SPINK2, HPGD, CNN3, ABHD4, TMEM126B, FASN, FSTL1, RAB11FIP2, ACSL1, CCNG2, NPC2, DLK1,
CDO1, TRAPPC3, PDLIM3, DAPK1, ADH1B, SERPINE2, MRPL12, HMG20B, C4BPA, LAMC1, AKR7A2, PCLAF, RPA3, AKR1B1, REV3L, AMACR, MYBPC1, H1-2, LOXL1, H1-0, SLC1A3, BIN1, SPON2, RPS5, RTN2,
POLE2, PITX3, AKAP7, ACTC1, DHDDS, IGF2BP3, RAMP1, TMEM14B, GAS1, HSD11B1, PLIN1, DPYD, OGFOD3, TXNDC9, SEPTIN10, KRT10, ANXA6, BAG2, APOA2, TIMM8B, FMO5, GPX3, NPRL2, ELOVL5, EMX2,
ANP32E, ADH5, SRC, APOC2, MREG, CDKN2C, CPVL, MAGEB2, CSRP3, IFI44L, P4HB, GNA11, NPY, RCAN2, NOVA1, RBX1, POLR1D, CP, IGFBP1, ACP6, THYN1, FST, CLU, SERPIND1, MAOB,
PTPN13, MICU2, ITGA7, CAMK1, PLCB3, AMH, PRDX4, ADIPOQ, COL4A5, CCDC86, ATP5MG, CYB5A, ACTA1, H2BC12, CYP2C9, PLAAT3, CD48, PROM1, RXRA, CTSH, PRKCB, ACSL5, RBPMS, ZNF518A, SGMS1,
IL13RA2, C3, CDK14, LAMP2, PPL, PRG2, CD99, PLPP1, CRYL1, FAM8A1, LYN, HPF1, MMP7, CYP3A4, ZBTB20, AGTR1, HSDL2, EFNB2, SPRY1, AHSG, KRT1, FAM30A, CXCL14, ACOT9, EPAS1,
PER3, POLR2L, UBR7, MGST2, GOLPH3L, SLC2A4RG, EPHX3, BAD, TNC, ERBB3, IPO5, NDUFB1, MGST3, ARMCX6, SLC27A5, H2AX, AKR1C1, AK4, LGR5, IQGAP2, MTMR11, TTR, ALDH3A2, TTC38, RUFY3,
ABHD2, MEX3D, SVIL, PHACTR2, C6, GBE1, LRIG1, SFN, HAUS4, ALDH9A1, COLEC12, MSRB1, CST7, APLP2, NQO2, ZNF106, NUSAP1, UBL3, PKIA, RPA2, C1orf174, IGSF6, P4HTM, CD2, MTARC1,
VPS72, CETN2, RERE, TCF7L2, RGN, COMMD8, GNG12, RPL36, RTN3, YBX3, SERPINF1, KANK2, CHN2, EZH2, VTCN1, USP32P2, KAZN, RP2, CCDC85B, GPX4, CUL4B, SCD, SEC23A, TRIP6, PCOLCE2,
PTP4A3, AGT, GABRP, GNG10, EPHA4, DESI1, CD58, ADAM10, IFI44, SLCO1B3, JPT1, TUBB6, TGFBR3, UNG, PDGFC, NMT2, PTP4A2, CEP57, LACTB2, IMPA2, SORBS2, NCK1, GNMT, LIPC, CILP

Decreased expression (249):
TFRC, CA2, HSPA1A, MAGEA3, POSTN, SCNN1A, ARNT2, ZNF395, SLC12A2, ID3, HEY1, ISG20, EZR, PFKFB3, S100A8, CDKN1A, XPO7, AREG, LAMP3, KRT18, PSMF1, AUTS2, ALCAM, APOLD1, SLC38A1,
DAXX, SGCE, CIAPIN1, GRB7, ASCL1, TFF1, SLC2A1, KLK10, INHBA, MT1F, EIF5, CXCR4, ZNF586, PPIF, EPCAM, PHLDA1, UBFD1, S100P, EIF5A, ODC1, CALB1, ACKR3, HPCAL1, THBS2, CXCL12,
CPT1A, MT1H, ITPKB, MT1HL1, LGALS3BP, CARMIL1, DDIT3, MT2A, GPR137B, SIK1, MSMB, AGR2, PLLP, RGCC, MAP1LC3B, STXBP2, CPE, PFKP, NEBL, CSGALNACT1, SST, MT1X, MT1G, ANO1, TCP1,
ADIRF, MFAP3L, CAST, AUP1, RAPGEF5, TFPI2, PBK, WARS1, SPOCK2, THBD, ATP6V0B, GPRC5A, STK10, MMP12, TCIRG1, RFC5, MUC2, ARPP19, SERPINA5, IFI27, PDE4B, SLC7A5, COTL1, LXN, TNFRSF10B,
KPNA4, BLNK, KCNJ16, HSD11B2, MYO5A, PCDH9, HOMER1, GSTZ1, GREM1, TOR1A, MTUS1, ELF4, DNAJC6, NR2F1, TREM1, CRABP1, BID, SLC25A46, ERAP1, HCRT, HSPH1, MB, MT1M, CARD10, ITGA6,
BCL3, KRT8, FGFR2, KIF5C, ST6GALNAC2, TENT4A, ACP1, NRG1, ELF1, GADD45A, MMP1, EIF2S3, HMGA1, SRGN, KRT81, C3orf52, PIGP, LARP1, SDC4, TRIP13, GNA13, FXYD3, C5AR1, SPINT2, SLC31A2,
GPI, MRPL18, ZBED2, AP2B1, STC1, CNTN1, DIPK1A, VWF, TAP1, ZNF331, KRT19, ETS2, TPD52, CX3CL1, TFF3, KCMF1, LEFTY1, PCDH17, ZNF165, FZD3, JCAD, MCL1, HSPA6, PLP2, SEC14L1,
CHST15, SELE, DDRGK1, SARAF, PTHLH, AP1G1, KRT14, KRT7, BTG2, FKBP4, ASNS, PBX3, HK2, IFI16, CBFB, CDH5, PHF10, PLXNA1, C21orf91, ABCC1, ANXA1, KLF5, WWC1, TGIF2, PLCB4,
LPXN, KIAA0040, PLPBP, MAL, PRNP, GOT2, DNM1L, ACP5, NOLC1, MMP9, MFSD1, DNAJA1, GOLGA8A, CTTN, C2CD2, MUC16, AHNAK2, SLC12A1, SEC62, ACAT2, SERPINE1, DACT1, TNFAIP3, SGK1, SELENBP1,
TRIM22, FUT1, CALCA, MARCHF6, KLF6, FCHSD2, HSPD1, TSPAN1, PARP12, PIP4K2C, CCT2, SH3GL2, HSPA4, PLAU, DAZAP2, OSBPL10, SAMD9, ERP44, RRAD, NANS, ARG2, CCK, IRF1, SPR

Gene list: EML4
echinoderm microtubule associated protein like 4. This gene is a member of the echinoderm microtubule associated protein-like family. The encoded WD-repeat protein may be involved in microtubule formation. Abnormal fusion of parts of this gene with portions of the anaplastic lymphoma receptor tyrosine kinase gene, which generates EML4-ALK fusion transcripts, is one of the primary mutations associated with non-small cell lung cancer. Alternative splicing of this gene results in two transcript variants. [provided by RefSeq, Jan 2015] (NCBI Entrez Gene Database, 27436)
Link: https://ncbi.nlm.nih.gov/gene/27436
